Set: LJP005 SKBR3 3H-geldanamycin-0.04
Species: Homo sapiens
Database: Enrichr library LINCS L1000 Chem Pert
Set type: genes differentially expressed after treatment with a drug or compound
Resource: https://clue.io/

Up-regulated or higher (25):
- AUTS2 (activator of transcription and developmental regulator AUTS2)
- BID (BH3 interacting domain death agonist)
- C1QB (complement C1q B chain)
- CEP57 (centrosomal protein 57)
- CHORDC1 (cysteine and histidine rich domain containing 1)
- DDIT4 (DNA damage inducible transcript 4)
- DEFB4A (defensin beta 4A)
- DNAJA1 (DnaJ heat shock protein family (Hsp40) member A1)
- DNAJB1 (DnaJ heat shock protein family (Hsp40) member B1)
- DNAJB4 (DnaJ heat shock protein family (Hsp40) member B4)
- DNAJB6 (DnaJ heat shock protein family (Hsp40) member B6)
- FXR1 (FMR1 autosomal homolog 1)
- GNA15 (G protein subunit alpha 15)
- HSPA1A (heat shock protein family A (Hsp70) member 1A)
- HSPA6 (heat shock protein family A (Hsp70) member 6)
- HSPA8 (heat shock protein family A (Hsp70) member 8)
- HSPB1 (heat shock protein family B (small) member 1)
- HSPD1 (heat shock protein family D (Hsp60) member 1)
- HSPH1 (heat shock protein family H (Hsp110) member 1)
- IFI27 (interferon alpha inducible protein 27)
- MCUR1 (mitochondrial calcium uniporter regulator 1)
- PDZK1IP1 (PDZK1 interacting protein 1)
- PLAU (plasminogen activator, urokinase)
- RGS1 (regulator of G protein signaling 1)
- TNFSF10 (TNF superfamily member 10)

Down-regulated or lower (49):
- TIPARP (TCDD inducible poly(ADP-ribose) polymerase)
- CDC25A (cell division cycle 25A)
- CYP1B1 (cytochrome P450 family 1 subfamily B member 1)
- TF (transferrin)
- LRRC17 (leucine rich repeat containing 17)
- DNAJC12 (DnaJ heat shock protein family (Hsp40) member C12)
- ANXA6 (annexin A6)
- TNC (tenascin C)
- IER3 (immediate early response 3)
- NPY (neuropeptide Y)
- ENO1 (enolase 1)
- TFF3 (trefoil factor 3)
- EGR3 (early growth response 3)
- SCGB1D2 (secretoglobin family 1D member 2)
- NQO1 (NAD(P)H quinone dehydrogenase 1)
- BHLHE41 (basic helix-loop-helix family member e41)
- SCGB2A2 (secretoglobin family 2A member 2)
- HOXB6 (homeobox B6)
- APOD (apolipoprotein D)
- TMPRSS3 (transmembrane serine protease 3)
- PLA2G2A (phospholipase A2 group IIA)
- SNAP25 (synaptosome associated protein 25)
- STMN2 (stathmin 2)
- AKIRIN1 (akirin 1)
- ANK2 (ankyrin 2)
- ENO2 (enolase 2)
- MAP1B (microtubule associated protein 1B)
- UBE2E1 (ubiquitin conjugating enzyme E2 E1)
- NRN1 (neuritin 1)
- SLC26A2 (solute carrier family 26 member 2)
- GCH1 (GTP cyclohydrolase 1)
- FBN1 (fibrillin 1)
- MAPK1IP1L (mitogen-activated protein kinase 1 interacting protein 1 like)
- RCAN1 (regulator of calcineurin 1)
- TGFBR3 (transforming growth factor beta receptor 3)
- S100P (S100 calcium binding protein P)
- GREM1 (gremlin 1, DAN family BMP antagonist)
- CLGN (calmegin)
- TFF1 (trefoil factor 1)
- PPIF (peptidylprolyl isomerase F)
- HES1 (hes family bHLH transcription factor 1)
- GEM (GTP binding protein overexpressed in skeletal muscle)
- ADAMTS5 (ADAM metallopeptidase with thrombospondin type 1 motif 5)
- FCER1A (Fc epsilon receptor Ia)
- CST1 (cystatin SN)
- SDC2 (syndecan 2)
- GREB1 (growth regulating estrogen receptor binding 1)
- ZMIZ1 (zinc finger MIZ-type containing 1)
- BASP1 (brain abundant membrane attached signal protein 1)
